Organism: Homo sapiens
Source: Harmonizome dataset DeepCoverMOA Drug Mechanisms of Action
Set type: drug perturbation
Association: gene-small molecule associations by differential expression of gene following small molecule perturbation
Measurement: protein expression by mass spectrometry

High expression (98):
- TNKS (tankyrase)
- AMOTL1 (angiomotin like 1)
- CYP1A1 (cytochrome P450 family 1 subfamily A member 1)
- BLZF1 (basic leucine zipper nuclear factor 1)
- AMOTL2 (angiomotin like 2)
- AMOT (angiomotin)
- SH3BP5 (SH3 domain binding protein 5)
- MAP3K11 (mitogen-activated protein kinase kinase kinase 11)
- RNF146 (ring finger protein 146)
- CASC3 (CASC3 exon junction complex subunit)
- HAS3 (hyaluronan synthase 3)
- MT2A (metallothionein 2A)
- TPM4 (tropomyosin 4)
- MT1X (metallothionein 1X)
- SMAD3 (SMAD family member 3)
- TNFRSF6B (TNF receptor superfamily member 6b)
- GLCCI1 (glucocorticoid induced 1)
- NRP1 (neuropilin 1)
- ZNF555 (zinc finger protein 555)
- OTUB2 (OTU deubiquitinase, ubiquitin aldehyde binding 2)
- SIDT2 (SID1 transmembrane family member 2)
- FAM110C (family with sequence similarity 110 member C)
- MYH3 (myosin heavy chain 3)
- ARHGEF39 (Rho guanine nucleotide exchange factor 39)
- ADGRF1 (adhesion G protein-coupled receptor F1)
- HPCAL1 (hippocalcin like 1)
- MT1F (metallothionein 1F)
- ZNF888 (zinc finger protein 888)
- MED22 (mediator complex subunit 22)
- SEMA4B (semaphorin 4B)
- AXIN1 (axin 1)
- CDKN1C (cyclin dependent kinase inhibitor 1C)
- DOCK4 (dedicator of cytokinesis 4)
- TPM2 (tropomyosin 2)
- ARHGAP44 (Rho GTPase activating protein 44)
- LOXL2 (lysyl oxidase like 2)
- PPM1L (protein phosphatase, Mg2+/Mn2+ dependent 1L)
- FAM117B (family with sequence similarity 117 member B)
- GDF15 (growth differentiation factor 15)
- PLAUR (plasminogen activator, urokinase receptor)
- DUSP4 (dual specificity phosphatase 4)
- BMP1 (bone morphogenetic protein 1)
- GPAT3 (glycerol-3-phosphate acyltransferase 3)
- MT1E (metallothionein 1E)
- FOSL1 (FOS like 1, AP-1 transcription factor subunit)
- MYL11 (myosin light chain 11)
- PRAG1 (PEAK1 related, kinase-activating pseudokinase 1)
- ALDH1A3 (aldehyde dehydrogenase 1 family member A3)
- EREG (epiregulin)
- DHRS3 (dehydrogenase/reductase 3)
- SEMA7A (semaphorin 7A (JohnMiltonHagen blood group))
- NT5E (5'-nucleotidase ecto)
- BLOC1S3 (biogenesis of lysosomal organelles complex 1 subunit 3)
- JARID2 (jumonji and AT-rich interaction domain containing 2)
- B4GALNT1 (beta-1,4-N-acetyl-galactosaminyltransferase 1)
- PLAU (plasminogen activator, urokinase)
- MT1L (metallothionein 1L (pseudogene))
- FOSL2 (FOS like 2, AP-1 transcription factor subunit)
- SS18L1 (SS18L1 subunit of BAF chromatin remodeling complex)
- CAB39L (calcium binding protein 39 like)
- BCAR3 (BCAR3 adaptor protein, NSP family member)
- LIMK1 (LIM domain kinase 1)
- RAET1G (retinoic acid early transcript 1G)
- STC2 (stanniocalcin 2)
- AREG (amphiregulin)
- NES (nestin)
- DMTF1 (cyclin D binding myb like transcription factor 1)
- DCLRE1B (DNA cross-link repair 1B)
- FRMPD1 (FERM and PDZ domain containing 1)
- HS3ST1 (heparan sulfate-glucosamine 3-sulfotransferase 1)
- ZWINT (ZW10 interacting kinetochore protein)
- POLE4 (DNA polymerase epsilon 4, accessory subunit)
- B3GNT3 (UDP-GlcNAc:betaGal beta-1,3-N-acetylglucosaminyltransferase 3)
- TSC22D4 (TSC22 domain family member 4)
- KIF1B (kinesin family member 1B)
- PNPLA6 (patatin like domain 6, lysophospholipase)
- ABCB1 (ATP binding cassette subfamily B member 1)
- KMT2B (lysine methyltransferase 2B)
- TIMP1 (TIMP metallopeptidase inhibitor 1)
- SHROOM2 (shroom family member 2)
- MEAK7 (MTOR associated protein MEAK7)
- MISP3 (MISP family member 3)
- FGFBP1 (fibroblast growth factor binding protein 1)
- RTN2 (reticulon 2)
- ETS2 (ETS proto-oncogene 2, transcription factor)
- NR4A2 (nuclear receptor subfamily 4 group A member 2)
- PTRHD1 (peptidyl-tRNA hydrolase domain containing 1)
- SSH2 (slingshot protein phosphatase 2)
- ZFYVE28 (zinc finger FYVE-type containing 28)
- MYRF (myelin regulatory factor)
- ZNF518A (zinc finger protein 518A)
- TPM3 (tropomyosin 3)
- CORO2B (coronin 2B)
- FTH1 (ferritin heavy chain 1)
- ATXN7L3 (ataxin 7 like 3)
- MAML1 (mastermind like transcriptional coactivator 1)
- TWSG1 (twisted gastrulation BMP signaling modulator 1)
- RWDD2B (RWD domain containing 2B)

Low expression (100):
AHR, DNAH6, AKAP6, ZBTB12, CFAP47, CR2, ATP6V1F, C14orf93, MIEF1, ARL4A, ICAM5, SCARA3, GREB1, HMGCR, FGGY, ZNF264, SYBU, CACNB3, ZMAT3, NTN1, FGFR4, PDE6D, NFE2L3, SNX13, PLA2G6,
TRIB3, OTX1, VSNL1, TMEM160, SHKBP1, C19orf25, FDFT1, TMSB10, LRFN3, SLC23A2, IGFBP3, RARG, ARG2, HDAC5, ZNF219, DXO, MRPL50, BMP4, NHSL1, SLF1, ZNF362, TMUB2, DAAM1, DMWD, ZIC5,
NEBL, MAST1, ZC3HAV1, EIF4EBP2, GATA6, POLR2M, CISD3, HSD17B7, HAUS1, SUSD2, JDP2, MAZ, DHRS13, CCDC77, PMS2, CYP24A1, GIGYF1, TNS3, MYC, TIMM8B, ANKEF1, TMEM177, C1orf226, PET117, TMEM131L,
MINDY4, TMEM231, SAPCD2, AUNIP, PCNX1, ALG10B, ZNF623, CLTA, POLR3K, KRIT1, ENC1, MTHFD2L, CHMP1B, BRPF3, ZNF395, GFOD2, RNF7, ZBTB45, SLC25A39, CSNK1G2, SPATA20, COXFA4, SUCO, ACSL6, CLK2

Gene set: MN-64
Link: https://pubchem.ncbi.nlm.nih.gov/compound/2802462
